Organism: Homo sapiens
Source: Harmonizome dataset CMAP Signatures of Differentially Expressed Genes for Small Molecules
Set type: small molecule perturbation
Association: gene-small molecule associations by differential expression of gene following small molecule perturbation
Measurement: gene expression by microarray

Increased expression (97):
ZFP2, BAX, PRODH, ASTN2, TNFRSF10C, LY6D, CYFIP2, PROCR, SRCAP, TMEM242, PTK6, SFRP4, MST1, ACRV1, MDM2, NR5A2, EDNRA, BLNK, GPR87, ISG20L2, PLEKHF1, FAS, KCNN1, SESN1, CDK13,
NCOR2, UGT2B15, CCRL2, SDHD, APOH, DNM3, LIG3, TMT1A, SLC22A4, YIF1B, HSPG2, ABCB9, PER1, FSTL4, CALD1, ARMCX2, ALOX5, CHRNA3, SLC52A1, ZFHX4, GADD45A, TP53I3, PDE4C, KCNJ1, SAA4,
GNG7, GPR161, GLRA1, ITIH2, DDIT4, LIF, ZFAND5, INPP5B, EPM2A, PBX2, OPRPN, PIK3R3, TP53TG1, TSPAN9, CEL, WDFY3, SERPINF1, ZNF750, ORAI3, IRAK3, FOSL1, TCP11L1, BTG2, PPEF1, CARF,
PRR34, HNRNPD, BUD31, MAN2A2, ZFTRAF1, KANK3, ADAM12, APOBEC3C, HNRNPDL, BCKDHB, CST1, ACTA2, CACNB1, ZMAT3, SERPINB5, GLS2, CDKN1A, FDXR, GMPR, ANKRA2, ANK1, FGD1

Decreased expression (100):
- RANBP17 (RAN binding protein 17)
- CCDC85C (coiled-coil domain containing 85C)
- KIF18A (kinesin family member 18A)
- BRCA2 (BRCA2 DNA repair associated)
- NDE1 (nudE neurodevelopment protein 1)
- PTPN14 (protein tyrosine phosphatase non-receptor type 14)
- CDC20 (cell division cycle 20)
- WDR62 (WD repeat domain 62)
- LYZ (lysozyme)
- ASH1L (ASH1 like histone lysine methyltransferase)
- SPACA9 (sperm acrosome associated 9)
- CDCA8 (cell division cycle associated 8)
- C1orf159 (chromosome 1 open reading frame 159)
- DLGAP5 (DLG associated protein 5)
- DDX31 (DEAD-box helicase 31)
- KIF20A (kinesin family member 20A)
- CHRNA5 (cholinergic receptor nicotinic alpha 5 subunit)
- ZNF442 (zinc finger protein 442)
- MGC12488
- PARD6A (par-6 family cell polarity regulator alpha)
- TPX2 (TPX2 microtubule nucleation factor)
- LOC730101 (uncharacterized LOC730101)
- DEPDC1 (DEP domain containing 1)
- PIMREG (PICALM interacting mitotic regulator)
- TROAP (trophinin associated protein)
- ERN2 (endoplasmic reticulum to nucleus signaling 2)
- POMT2 (protein O-mannosyltransferase 2)
- SMYD5 (SMYD family member 5)
- PCYT2 (phosphate cytidylyltransferase 2, ethanolamine)
- UBE2C (ubiquitin conjugating enzyme E2 C)
- DHX35 (DEAH-box helicase 35)
- RNF122 (ring finger protein 122)
- REM1 (RRAD and GEM like GTPase 1)
- ARPIN (actin related protein 2/3 complex inhibitor)
- NMU (neuromedin U)
- GPC3 (glypican 3)
- PSRC1 (proline and serine rich coiled-coil 1)
- PRC1 (protein regulator of cytokinesis 1)
- CDK20 (cyclin dependent kinase 20)
- CENPE (centromere protein E)
- CENPI (centromere protein I)
- TESC (tescalcin)
- NEIL3 (nei like DNA glycosylase 3)
- MXD3 (MAX dimerization protein 3)
- ASPM (assembly factor for spindle microtubules)
- CENPA (centromere protein A)
- ESPL1 (extra spindle pole bodies like 1, separase)
- ART1 (ADP-ribosyltransferase 1)
- IDI2-AS1 (IDI2 antisense RNA 1)
- KIF18B (kinesin family member 18B)
- KIF4A (kinesin family member 4A)
- CHAC1 (ChaC glutathione specific gamma-glutamylcyclotransferase 1)
- KIF23 (kinesin family member 23)
- CEP55 (centrosomal protein 55)
- BUB1B (BUB1 mitotic checkpoint serine/threonine kinase B)
- FOXN2 (forkhead box N2)
- CBLIF (cobalamin binding intrinsic factor)
- KIF14 (kinesin family member 14)
- H2AC18 (H2A clustered histone 18)
- IPO8 (importin 8)
- TACC3 (transforming acidic coiled-coil containing protein 3)
- DAGLA (diacylglycerol lipase alpha)
- HNRNPA3P1 (heterogeneous nuclear ribonucleoprotein A3 pseudogene 1)
- BMP4 (bone morphogenetic protein 4)
- CCNB1 (cyclin B1)
- RIBC2 (RIB43A domain with coiled-coils 2)
- ARMC6 (armadillo repeat containing 6)
- GNA13 (G protein subunit alpha 13)
- LDHB (lactate dehydrogenase B)
- KREMEN2 (kringle containing transmembrane protein 2)
- ZNF675 (zinc finger protein 675)
- BORA (BORA aurora kinase A activator)
- UBE2S (ubiquitin conjugating enzyme E2 S)
- CCDC9 (coiled-coil domain containing 9)
- HJURP (Holliday junction recognition protein)
- LZTS3 (leucine zipper tumor suppressor family member 3)
- CCNA2 (cyclin A2)
- AURKB (aurora kinase B)
- PLK1 (polo like kinase 1)
- DTL (denticleless E3 ubiquitin protein ligase adapter)
- HMMR (hyaluronan mediated motility receptor)
- SLC68A1 (solute carrier family 68 member 1)
- NDC80 (NDC80 kinetochore complex component)
- MYO1E (myosin IE)
- DGAT1 (diacylglycerol O-acyltransferase 1)
- ZNF165 (zinc finger protein 165)
- COX6A2 (cytochrome c oxidase subunit 6A2)
- CDKN3 (cyclin dependent kinase inhibitor 3)
- CLIP4 (CAP-Gly domain containing linker protein family member 4)
- QPCTL (glutaminyl-peptide cyclotransferase like)
- CENPF (centromere protein F)
- KIF2C (kinesin family member 2C)
- IL17RB (interleukin 17 receptor B)
- KIF11 (kinesin family member 11)
- CDCA3 (cell division cycle associated 3)
- BCL11B (BCL11 transcription factor B)
- BAP1 (BRCA1 associated deubiquitinase 1)
- RBL1 (RB transcriptional corepressor like 1)
- NCAPG (non-SMC condensin I complex subunit G)
- LMNB1 (lamin B1)

Gene list: etoposide-3241
